Hs Lesional Nonlesional Skin GSE155176 6
Homo sapiens, Enrichr library RNAseq Automatic GEO Signatures Human

Study: GSE155176
Set type: genes differentially expressed between conditions of a GEO RNA-seq study

Up-regulated or higher (250):
SERPINB3, OAS1, APOL2, SRC, PRSS22, STAT2, SIRPA, UBE2F, IFI16, AKIP1, CNDP2, CCM2, LCE3D, DFFA, SHMT2, TCAF2, IL4R, XAF1, NETO2, TMPRSS4, DOK3, TRIM14, GALNT10, PHF23, S100A8,
FHOD1, SLC38A7, C1R, FAM110C, GPR15LG, GALE, CRABP2, GCNT4, TRANK1, AKR1B15, CDC25B, MPZL1, SP140L, CC2D1B, CCL7, SCO2, GRN, IDH2, APOL6, STING1, CARHSP1, KCTD21, HDAC1, KIAA1217, APOL1,
PGF, SPHK2, PPM1F, IL15RA, CTSC, SPTLC2, RELL2, ACKR2, GALNT6, AFAP1L2, HK2, SERPINB4, PARP9, KRT6C, SHISA5, GM2A, GPX3, VNN3P, PDIA4, RAB5IF, TCN1, ZBED10P, CYP7B1, GPX2, TPBG,
S100A7A, CHI3L2, KCNK10, LGALS3BP, FABP5, TRIB2, NABP1, RIT1, IL13RA1, S100A11, APLP2, UBE2L6, CTSB, SUPT7L, S100A7, AKR1B10, TTC39A, CXCL17, FABP5P7, TP53I3, C1RL, CD24, EHD3, SPRR1A, LGALS9C,
KRT16, SLC35D4, NAV1, CASP4, TMEM92, ANGPTL4, TMEM45B, MPZL2, ENO1, CAPNS1, DPP4, PGBD5, CKAP4, SPRR2A, MOB3C, CALR, SPRR2B, PGAM1, IFITM3, PI3, PGD, IRF9, SERPINB13, ALDH7A1, LGALS9B,
PPP4R1, MLKL, SNX10, FRMD8, INA, MDFI, SACK1A, CLEC7A, TARS1, PYGL, SLC22A3, MTCL1, CARD6, SEMA4B, GPR68, TRIM11, TNFSF10, C12orf75, USP35, TPI1, KLK13, STRIP2, VSNL1, CASP10, ZNF589,
GBP2, FBLIM1, SLC35C1, FSCN1, OAS3, BDKRB2, DSG3, LPCAT1, DTX3L, QSOX1, CLCA2, RAB38, KRT6B, ST6GALNAC1, LGMN, KYNU, TPST2, AGTRAP, ABCG4, KLK6, RCC1, SLC36A1, PLAU, NMI, HM13,
SPRR2D, BLNK, RAB31, RALB, PLEKHG7, CALM1, PCP4L1, CTSL, DPAGT1, ACP5, GYS1, IFIH1, EHF, S100A9, USB1, TMPRSS11D, PKM, FCRLB, FGD3, KRT16P4, CXCR2, GNAI2, SYK, ADGRF1, CNN2,
CYBC1, PLBD1, HTR7, ARPC1B, RTP4, LCN2, TRIM22, P4HB, LIMK1, OAS2, KCNJ15, VWA1, MEAK7, CCDC51, EPHB2, P2RY2, MAP4K4, MSN, CDH3, MYO1H, AASS, CNP, PARP14, TRIM38, GJB6,
ABCC1, TXNDC17, TYMP, SPRR1B, AHCY, WDR77, TXNDC5, EHBP1L1, IFI27, GJB2, TRIP12, NLRX1, CGAS, PLA2G4D, FLOT2, SLAMF7, DSC2, CSTB, TRIM69, FBXO10, IFITM1, MPHOSPH6, FUT2, ARPC3, KRT6A

Down-regulated or lower (250):
AACS, AAMDC, ABCA10, ABCC3, ABHD11, AC006262.11, ACADL, ACAT1, ACSF2, ADCY2, ADGRB1, AGR3, AHNAK2, ALCAM, ANG, ANGPTL5, ANKFN1, ANKRD33B, ANKRD36B, APBA1, ARHGEF10, ARHGEF26, ASPA, ATP13A5, ATP2B2,
BAG1, BBS2, BCAP29, BCL2, BEST2, BMP2, BOC, BTC, C10orf67, C14orf132, C9orf152, CA13, CA3, CAB39L, CACNA2D2, CACNB1, CATSPERG, CCND1, CCSAP, CEP126, CERS6, CFAP90, CGNL1, CHAD, CHPT1,
CHRM1, CHRM4, CIMIP2B, CKB, CLDN1, CLDN23, CLDN3, CLDN8, CLXN, CMAHP, CNGA1, CNTN2, COBL, CRY2, CTDSPL, CYBRD1, CYP2W1, DBX2, DCST2, DGAT2, DLK2, DMTN, ECRG4, EDA, EEF2K,
EFNA5, EGF, ELFN2, ELOVL6, ENTREP1, EPB41L4B, EPCAM, EPHB1, ETNK2, FAHD2A, FAM117A, FAM13A, FAM221A, FAM227A, FHL1, FHOD3, FOXJ3, FOXO1, FZD8, GAL3ST4, GAN, GDPD2, GGT7, GLS2, GLUD1,
GPC1, GPC2, GSTM2, HAUS7, HOPX, HSD11B1, HUNK, ID4, IGFL2, IGFL3, IL17RE, IL34, IL37, IMMP2L, INPP5A, INSYN1, IRS2, JADE1, KCNJ1, KCNMB4, KIF21A, KLK1, KLRF2, KRT31, KRT77,
LCE5A, LGALS3, LIPH, LONRF1, MACROD2, MATN2, MFSD2A, MPPED1, MSH5-SAPCD1, MT1X, MTR, MYEOV, NEUROD2, NEXMIF, NFIB, NGEF, NPIPB9, NPTX1, NSUN7, OLFM2, OTUD1, P4HTM, PAK3, PAMR1, PARD3B,
PDK4, PDLIM4, PDZD4, PELI2, PER1, PHYHD1, PHYHIP, PKIB, PLEKHA6, PLEKHG5, PLLP, PLXNA2, PLXNA4, PNPLA7, PPP1R14C, PPP2R2B, PRKN, PTCH1, RAB3B, RERGL, RETREG1, RGMB, RHOBTB3, RHOU, RORC,
RP11-392E22.9, RP11-507K12.1, RP11-848P1.9, RP11-98L5.5, RRAGB, RRP7BP, RSPH1, RTN4, RTN4RL1, SAPCD1, SARM1, SCCPDH, SCD5, SCIN, SDC4, SERPINA12, SGCG, SGK3, SGSM1, SLC16A5, SLC22A5, SLC47A1, SLC60A1, SLCO3A1, SMAD4,
SNCA, SNCG, SNTB1, SOX5, SOX6, SPAG16, SPATA18, SPATA6, SPINK1, STUM, SUSD2, SVIP, SYNE1, SYT8, TAC1, TCEAL1, TEF, TEKT3, TENM1, TGFBR3, THRA, TMEM132B, TMEM164, TMEM178A, TMEM237,
TMEM43, TMPRSS6, TNFRSF25, TNNI2, TNNT2, TNNT3, TOGARAM2, TPPP, TRPV6, TSNARE1, TSPAN8, TTC32, UGT3A2, USP30, WIF1, WNK2, YBX2, YY1, ZBTB16, ZDHHC11B, ZDHHC9, ZNF256, ZNF704, ZNF711, ZSCAN18
